AB-86-XY72_10uM
Homo sapiens, Harmonizome dataset NIBR DRUG-seq U2OS MoA Box Gene Expression Profiles

Dose=10uM (Novartis)

Set type: drug perturbation
Association: gene-drug perturbation associations by differential expression of gene following drug perturbation
Measurement: gene expression by RNA-seq

Increased expression (27):
- AKR1B15 (aldo-keto reductase family 1 member B15)
- RPS27 (ribosomal protein S27)
- ROMO1 (reactive oxygen species modulator 1)
- FAU (FAU ubiquitin like and ribosomal protein S30 fusion)
- CST3 (cystatin C)
- PPDPF (pancreatic progenitor cell differentiation and proliferation factor)
- RPS15 (ribosomal protein S15)
- RPL37A (ribosomal protein L37a)
- CDC20 (cell division cycle 20)
- NDUFB10 (NADH:ubiquinone oxidoreductase subunit B10)
- MYH6 (myosin heavy chain 6)
- NDUFA11 (NADH:ubiquinone oxidoreductase subunit A11)
- RPLP2 (ribosomal protein lateral stalk subunit P2)
- SNRPD2 (small nuclear ribonucleoprotein D2 polypeptide)
- RPP21 (ribonuclease P subunit p21)
- APRT (adenine phosphoribosyltransferase)
- TRMT112 (tRNA methyltransferase activator subunit 11-2)
- RPL18A (ribosomal protein L18a)
- RABAC1 (Rab acceptor 1)
- SSR4 (signal sequence receptor subunit 4)
- PCDHAC1 (protocadherin alpha subfamily C, 1)
- PSMB3 (proteasome 20S subunit beta 3)
- IFI27L2 (interferon alpha inducible protein 27 like 2)
- MLF2 (myeloid leukemia factor 2)
- RHOG (ras homolog family member G)
- GADD45GIP1 (GADD45G interacting protein 1)
- GAST (gastrin)

Decreased expression (28):
- RPL11 (ribosomal protein L11)
- NFKBIA (NFKB inhibitor alpha)
- TARDBP (TAR DNA binding protein)
- MTCH1 (mitochondrial carrier 1)
- ACTG1 (actin gamma 1)
- MED13 (mediator complex subunit 13)
- CBX1 (chromobox 1)
- KCNN4 (potassium calcium-activated channel subfamily N member 4)
- RBPJ (recombination signal binding protein for immunoglobulin kappa J region)
- RAN (RAN, member RAS oncogene family)
- QSOX2 (quiescin sulfhydryl oxidase 2)
- DAND5 (DAN domain BMP antagonist family member 5)
- MCMBP (minichromosome maintenance complex binding protein)
- RAB5IF (RAB5 interacting factor)
- ARF6 (ARF GTPase 6)
- PLCE1 (phospholipase C epsilon 1)
- TAF13 (TATA-box binding protein associated factor 13)
- EI24 (EI24 autophagy associated transmembrane protein)
- MPC2 (mitochondrial pyruvate carrier 2)
- EEF1A1 (eukaryotic translation elongation factor 1 alpha 1)
- ARHGEF19 (Rho guanine nucleotide exchange factor 19)
- TMED3 (transmembrane p24 trafficking protein 3)
- PSEN1 (presenilin 1)
- MXRA7 (matrix remodeling associated 7)
- UBAP2 (ubiquitin associated protein 2)
- MLLT1 (MLLT1 super elongation complex subunit)
- NDN (necdin, MAGE family member)
- COMMD7 (COMM domain containing 7)
